Set: Sexually Dimorphic Crosstalk Maternal-Fetal GSE131874 1
Species: Homo sapiens
Database: Enrichr library RNAseq Automatic GEO Signatures Human
Study: GSE131874
Set type: genes differentially expressed between conditions of a GEO RNA-seq study

Up-regulated or higher (250):
ATF6B, AMMECR1, ADAMTSL4, CC2D1A, PCDHAC2, KLHL22, PDPK1, EBLN2, PRDM6, MYLIP, CRACD, GTF2IP20, UPF1, KANK1, DMAP1, TRPC4AP, NPL, GLCE, NUMA1, TGFBRAP1, RHBDD3, ADAMTS14, GCNT4, PGAP6, NISCH,
NAALADL2, NEMP1, ZBTB46, HSD3B2, XXYLT1, SIRPA, EFS, KAT8, TRPV4, MYO7A, FUBP3, FAM86EP, LNPEP, PIP5K1B, EFCAB11, STAT5B, BTRC, ALG10B, EXOC6B, PGAP1, CBX4, PGAP3, FUCA1, ALPK3, IQGAP2,
VSIR, PIP4P1, PLPP6, AMBRA1, ANO2, GTF2IP1, MECR, PAXBP1, CCDC120, TAF8, BAG6, ADCY6, CCDC32, LIN28A, SMAD7, MICU3, ZCCHC3, ZFYVE19, MYO1D, SLC7A6, CEP135, EDAR, CECR2, LGALS17A, PLXNA1,
ZNF738, PBX2, LYVE1, EMSY, SIRPB2, TMED4, UNKL, SND1, FOXRED1, CASP2, EGFR, RASGEF1B, TPST2, CSGALNACT1, CPAMD8, TSNAX-DISC1, TLCD5, ACOX3, SLC9A7, TGFBR3, BCR, CPSF7, MTSS1, ACBD6, ENAH,
DAB2, ZNF799, ATXN7, PLAG1, ACAD11, NCBP3, MOCS1, CENPM, MCM9, METTL17, PDZD2, EPB41L4A, NUP210, NALCN, PAN2, MRNIP, DYSF, DDA1, SEMA3F, RP11-260N14.1, NIBAN2, DBT, TMPRSS13, EML2, MAN2A2,
TBX3, SORBS1, P2RY6, PLIN3, DLG5, MANBA, UBAC1, NAA40, ANXA6, EXTL2, GCLM, MAGI1, RBL1, CYP2S1, MOV10, GABARAPL1, ABCA5, ATP2B1, RTTN, LTBP3, BORCS8, PISD, ANKRD52, PSMD11, ZNF507,
SLC26A11, ACSBG2, SEMA3B, MORN3, SCYL3, MVB12B, MPP2, PCDHGA11, ACO1, CLDN14, CDKL5, PJA1, MTMR7, BCAM, RP11-226E21.4, TLL1, TRIM72, DTNB, SPINDOC, CRIM1, ZNF282, DEDD, AHCYL2, LCMT1, WDTC1,
SLC28A1, CCDC169, RP11-516A11.1, FEM1A, ARRB1, NOTCH3, CROT, TRIM62, CACNA2D3, CD46, KDM7A, ARFGEF3, NCAPH, LMNA, ADIRF, FBXO31, TMEM117, TAB3, USP40, SLC22A23, CARD14, ARHGDIG, PLXNB1, BCL9L, PPP1R9A,
TCAF1, KIFC3, ABCB1, EXOC2, PIR, FAM234B, PALS1, CLN8, CHRNB1, ANKH, SMOC1, CDK6, MED12, CAP2, TNRC18, ADAMTS19, ILDR1, RIC1, NPC1, B3GALNT2, ADGRG1, PLXNA2, GCNT2, ZDHHC17, SHROOM2,
POGLUT3, UTRN, MVK, MAN1C1, SVEP1, ECHDC2, GPR157, EHD1, LRIG2, DEPDC4, TMEM106A, SYNPO, SLC4A3, RP11-126O22.1, GTF2IP4, INTS1, BMP1, ARL4A, SEPTIN4, TCAF1P1, MARK2, TAL1, AGAP7P, PLD2, EPB41L3

Down-regulated or lower (250):
SCARA5, CP, ITPR3, CFD, SPARCL1, FAM171A1, SLC6A12, MXRA8, KIF3B, FOXJ1, GLT1D1, NFIL3, DHRS7, SMOC2, CADPS2, GSN, HKDC1, MGLL, MEGF9, IL2RB, BDKRB2, FBXL7, MRPS2, ZDHHC9, C1R,
XAF1, PLSCR1, CTSK, C3, IGFBP2, CCDC191, CD55, CERK, DKK1, RORC, TSPAN17, LRIG1, IFITM1, CDC42EP3, FASLG, WDR72, APOD, LAPTM4B, GDF7, DTX3L, HLA-C, IRF9, ISG15, SSR3, LUM,
MACC1, ALDH3B1, FAM149A, S100A13, IFIH1, OAS1, FOXL2, LPCAT4, SRD5A3, CRISPLD2, SH3PXD2B, B4GALNT3, LITAF, LMOD1, LDHA, ERBIN, DNER, RPS6KA2, ZC3HAV1, APOL6, GOLM1, TAP1, C1S, ATP6V1A, ISG20,
CAPN2, PRTFDC1, CXCL14, IGFBP4, HNF1B, C2CD4B, LAPTM4A, SLC3A1, FXYD2, IGFBP1, PLCD3, SDC3, RNASE4, ANTXR1, TMEM101, ALDH8A1, C12orf75, HELZ2, PIK3R1, IGFBP7, TSHZ2, TSPAN14, CLU, ELAPOR1, G0S2,
SEC14L6, TAP2, IVNS1ABP, PTPRR, DNAH5, IDO1, FOXO1, CELSR1, PAPLN, ABLIM1, SESTD1, CWH43, PLXNB2, L3MBTL4, PROM1, PLPP2, TTPAL, HAL, CLDN3, PSD, PMEPA1, GNB5, TIMP3, FBXO32, GPX3,
EMX2, CYP1B1, SLC34A2, PRSS23, PDZK1, EIF2AK2, SERPING1, CAPN5, RBL2, VEGFA, SNED1, IFIT3, SHROOM3, GPRC5C, EVC, IFIT1, GALNT7, RIGI, ST6GAL1, EPCAM, IFIT2, OAS2, UBXN10, GLIS3, CPXM1,
PAX8, ETS2, ISLR, CDC42SE2, ACSL5, C4B_2, LHFPL6, ZNFX1, SOD2, SIPA1L3, CD9, IRX6, TUB, GABRP, TTC39A, CYBRD1, FNBP1, ZNF683, TNK1, BCL3, HLA-B, FLT3, ARSL, KLHL2, SLFN5,
PAEP, TMEM252, TSPAN1, PTK2B, KLF6, ZBTB20, HGD, SACK1G, GJB1, APCDD1, SYNE1, FOSL2, RNF122, NNMT, MECOM, IRX3, F8, C2CD4A, AOX1, MUC13, ENPP3, FADS3, DEPTOR, HOXB6, C4A,
PARP9, ACVR1B, KIF12, PKDCC, LAMA4, EHBP1, RSAD2, RIMS2, WIPF1, PARP12, CABCOCO1, MAP3K5, SULF2, LAMB3, LIF, TMOD1, PDZK1IP1, NUPR1, DHRS3, GLB1L2, INHBB, MYL9, EPSTI1, FGF7, IL1R1,
CXCL12, PGRMC1, PVR, MT1E, MT1F, PRCP, HOXD8, MEIS1, SCNN1A, OAS3, HABP2, TCEAL4, PRUNE2, MITF, TNFAIP2, MX1, MT1X, GADD45A, SLC1A1, OSR2, DCDC2, PATJ, DMTN, TXNIP, GGT1
